# AC-76-BB72_10uM

Organism: Homo sapiens
Source: Harmonizome dataset NIBR DRUG-seq U2OS MoA Box Gene Expression Profiles
Set type: drug perturbation
Association: gene-drug perturbation associations by differential expression of gene following drug perturbation
Measurement: gene expression by RNA-seq

Dose=10uM, Norepinephrine, alpha-Adrenoceptor Agonists;beta-Adrenoceptor Agonists targeting ADRA1D, ADRA1B, ADRA1A, ADRA2A, ADRA2B, ADRA2C, ADRB3, TAAR1 (Novartis, 439260)

Increased expression (44):
UBC, FAU, RPS14, S100A2, RPL18A, MLF2, NDUFB10, ROMO1, RPS15, RPL37A, RPLP2, RPS7, PSMB3, NME1, RAB40AL, TGM2, CRYAB, PSMB6, ID3, NNMT, RPL38, GSTP1, TIMP1, ATOX1, RPS29,
C11orf24, MDFI, EIF5AL1, RPS3, NDUFA11, UQCC3, TMEM147, ASL, KRT17, FAM151B, RPS27, NDUFA9, MRPL52, ZNRD2, CLPP, EIF4E2, RBM38, DDIT4, RPLP1

Decreased expression (11):
PKM POLR1A POTEF DHRS2 MAGED1 DCTD MYL6 RETREG3 MCM3 GSN PTPN23

Link: https://pubchem.ncbi.nlm.nih.gov/compound/439260
